Organism: Homo sapiens
Source: Harmonizome dataset NIBR DRUG-seq U2OS MoA Box Gene Expression Profiles
Set type: drug perturbation
Association: gene-drug perturbation associations by differential expression of gene following drug perturbation
Measurement: gene expression by RNA-seq

Increased expression (1):
- HMGA1 (high mobility group AT-hook 1)

Decreased expression (2):
- HDGFL3 (HDGF like 3)
- QSER1 (glutamine and serine rich 1)

Set: BB-75-UH54_0.1uM
Dose=0.1uM, 2-(2-Chloro-4-fluorobenzyl)-3-(4-fluorophenyl)-7-(trifluoromethyl)-2H-indazole, ABCA1 Expression Enhancers;Liver X Receptor (LXR) Agonists targeting ABCA1, NR1H2 (Novartis, 16734800)
Link: https://pubchem.ncbi.nlm.nih.gov/compound/16734800
